Organism: Homo sapiens
Source: Enrichr library Disease Perturbations from GEO
Set type: genes differentially expressed in disease samples or models against controls
Resource: http://www.ncbi.nlm.nih.gov/geo/

Up-regulated or higher (332):
MSI1, LOC101927901, LOC339862, LINC00929, RAB38, OSBP2, HBQ1, ERICH3, CLCA1, SGCA, XRCC3, CA9, MATN4, KRT17P5, HTRA4, TSPAN15, GYPB, ARMH4, ALAS2, LINC01096, POT1-AS1, SHISA4, SIM1, MATN2, GYPA,
PMP2, LINC00317, HSPB8, TGFB1I1, MAEL, SH3PXD2A-AS1, OR5K1, DPP3, NEBL, CDC14C, MYBL2, ZNF366, RNF182, PCDHB5, KHDRBS2, XAGE3, DDIT4L, CXCL11, LINGO1, LINC00479, LOC101929717, ZNRD2-DT, ATP1B1, SPOCK3, LOC100507455,
FSCN1, AHSP, MMP26, CFC1B, PAX8-AS1, LINC01233, FBXL9P, LOC100510391, PROS1, CYP2W1, DEFB104B, HBB, LOC101929181, DAP, SLC4A1, C19orf33, SPATA2L, NT5C1A, FMR1NB, IGFBPL1, GAS2L1, TPM4, IFIT1, IGFBP2, MYL4,
SHANK2-AS3, FN1, HBD, GALR1, LOC100287241, LOC100132080, LOC100287387, MMP15, LOC100288123, ZFP57, LINC01255, LINC00958, NTF4, ACTA2-AS1, DUOX2, H2AP, CRYM, IGHG3, ISG15, EPHX1, GKN1, LOC389199, XIST, SPIC, SDSL,
GAS8-AS1, POU3F2, GMPR, IGHV2-70, LOC101928052, ELOA3P, XAGE1B, WFDC12, XIRP2, C6orf147, SLC30A10, SUCNR1, PRR16, DCAF12, MMP1, ANKRD22, TWIST1, LOC101928273, LAPTM4B, CPA5, CASC18, KRT25, C20orf204, MRC1, CLDN2,
PODXL, HBM, XKRX, POLRMTP1, FHL1, IFI6, INHBE, VPREB1, FAM47A, OR7C1, NPPA, LOC643085, LOC100506368, IGLV3-19, TCL1B, SNX7, BPGM, KLF1, SLIT2-IT1, KCND2, ASIC5, LOC101928858, NPW, CES1, SCGB1D2,
LIPG, RAB40A, A4GALT, PRSS3P2, LOC100506858, HBG2, CYP24A1, FAM9C, MEX3B, PLXNB3, GRM3, KCNJ16, LOC221946, LINC01500, LOC101928847, ADGRF3, CCL19, KLHDC8B, LOC100129309, IFI27, LINC00556, SPINK13, SLITRK5, MUC13, SLC51B,
HYAL4, SPI1, RND3, RTL5, LOC285191, LINC01300, PLA2G4D, NECTIN3-AS1, CPLX1, HBBP1, TMEM178B, RHOV, INAVA, LOC339666, C1QC, LOC653513, ELOVL4, DMGDH, CNTN3, ARHGEF7-AS2, SYNPR, TMCC2, GLOD5, FLJ38576, C10orf126,
PNLIPRP3, MXRA7, CALY, TMT1B, LOC340107, BAMBI, SMIM5, CCR6, CLRN3, DSP, SNCA, EPB42, OR5AK4P, CXCL10, AQP10, OAS1, NOXO1, IQUB, APELA, LINC00561, DPY19L2P3, ZFP91-CNTF, ME1, LOC100506530, AQP11,
LOC100505649, TNIP3, MPIG6B, PTPRN, PCP4, ZNF663P, CLEC14A, LOC100506082, LOC440173, LINC01098, LOC101929586, CA1, MAL2, MBL1P, PLOD2, TRIM58, H1-9P, EPN2-IT1, MSLN, LY6E, ZNF861P, PF4V1, CD3E, IGFBP1, UCP1,
KCNMB2, HBA1, CCNT2-AS1, FZD10, ARL14, IFI44L, GJA1, LOC645984, RUNDC3A, DNAAF8, LOC101926960, RBM20, RSAD2, LOC653602, CETP, FAM167A-AS1, NMU, KIR2DS3, UCP2, TAC1, TMEM158, KRT3, LINC00693, WNT1, ZNF749,
NOS3, SLC14A2-AS1, ZNF517, LOC440570, LOC100506699, TLCD4, FUT5, ALDH1A1, SPINK1, FLJ32742, LOC100506172, SPEM1, LOC101929172, TRIML2, CCL2, PNMA1, ROBO1, LAMP3, LOC100509093, LOC441167, AQP4-AS1, LOC101927196, ABCC13, SMIM31, CTTNBP2,
SLIT1-AS1, LOC101926996, ARRDC4, NRG1-IT1, HSPB1, MGST1, CTSW, CCSER1, GPR61, XK, DEPP1, IL1R1, LOC645188, HSD11B1, MYL9, HEPACAM2, CDK5R2, PAIP2B, CD69, LOC101928211, DRC1, OR10H1, WFDC5, MAGEA8, PCTP,
LINC00560, SMIM3, FUT1, PLEKHG5, SELP, OXTR, FPR2

Down-regulated or lower (268):
H1-8 MYL3 LOC202025 LOC100507375 ZNF473CR ZNF705G LOC100294341 MS4A14 OLFM4 CRISPLD1 LINC00619 PCAT19 DIRC1 CCDC70 LMO1 PRO1596 SULT2A1 TCIRG1 MAGEA6 PHYHIP HNRNPU RPS4Y1 MST1R LOC100131170 DPEP2
LOC401317 TYRP1 LMNB2 USP9Y CYP27B1 LOC101928797 LOC100506207 DACT2 LOC84843 SNORD104 LOC100507273 GPR20 MUSTN1 SCGB2A1 UGT2B17 BLID PTPRG-AS1 AZGP1P1 TEX22 SUGT1P1 LINC01354 MAP3K7CL CHKB LINC00612 INSC
CELF2-AS1 C8G ENKUR LOC729307 CT55 SIGLEC10 CCDC196 EPX LOC100288721 LOC100131180 FAM93B FANK1 CLEC4F CYP4F8 AMY2B PDXDC2P LOC101927907 MMP9 MST1 SEMG1 ZNF703 C19orf81 ABCC2 PLCZ1 XKR4
CIMAP3 LOC100287808 HOXD4 LY6S-AS1 LOC101929122 NPFFR1 LOC101929312 ITIH2 OXT STAM-DT CTBP1-AS MRPL45P2 LOC100130429 EWSAT1 LHFPL3-AS2 CDKN1C KLK6 TXLNGY MCF2L2 HAPLN2 DUSP5P1 YJEFN3 IL4I1 SCIMP PPP1R1B
FNDC7 ASB3 FAM224B CHKB-DT C1orf87 LOC100287037 FSTL5 IRX3 IL20RB PLA1A EIF1AY LOC102723927 SH2D6 KDM5D LOC284294 CECR7 N4BP2L2-IT2 MROH9 PRIMA1 PMFBP1 CEACAM8 LOC100289366 DLK2 MMP23B LINC01465
PALD1 LOC100289312 LOC101927003 TCN1 UTY FBXL2 COX7B2 DPP10 POPDC1-AS1 PKD1P1 SYCE1 LOC101927478 LOC648556 LOC101929454 KCNJ2-AS1 PGGHG SAA3P SLC35G3 NEBL-AS1 RASSF1 PASD1 TDRD1 INSYN2A IFNE OR7E19P
IL17F HMGN2P46 MMP8 CRISP3 TBC1D3H OR7A10 BEST2 CXCL8 KRTAP2-2 LOC84214 FLJ37786 LOC100507516 LOC100507443 SAXO2 LOC388210 LOC100130911 LOC100272216 B4GALNT1 C11orf40 OR2L1P LINC00477 LOC146513 LINC01270 SOSTDC1 PHOSPHO1
FOXF2 PCDHB12 LINC01587 DMRTB1 UCA1 ZNF295-AS1 SERPINA9 H2AC8 WASH3P SOX21 VN1R3 LOC157740 NWD2 CAMP LINC00648 TIPARP-AS1 TSBP1 LINC01521 OR51M1 SMC1B LOC642313 LOC283665 LINC01095 ZFPM2 PJVK
NUPR1 LOC100289071 LINC01019 FAHD2B LINC01193 IGSF21 PRDM13 LINC00639 CREG2 CA2 BPIFB6 LOC100131655 HLA-DRB4 USF1 LOC100506405 EVPL NLRP10 HSD17B3 FSD1 SMR3B PAPOLB NSUN5P1 FLJ38379 DDX3Y LEP
SLC7A13 TMED6 LOC100286909 RGPD1 C9ORF38 IL26 LOC284950 SFTPD CTXN3 LINC01002 LTF NPIPB5 LOC101927358 ZBED2 IL13RA2 LINC02912 LOC100507186 LOC100505878 LOC100129890 WASH2P LINC02915 NPTX2 LOC200772 COL28A1 NACA4P
OR1F2P SCN4A SEL1L2 CIB3 ZBBX FLJ13224 EMX1 MIRLET7D BPIFA2 TMEM98 TAS2R19 S100A5 MRGPRX3 H4C2 GUCY2D RTL9 ZNF479 LOC101928167

Set: sickle-cell anemia DOID-10923 human GSE16728 sample 507
Study: GSE16728
